Genes Down-Regulated In Non-Induced PC12 Cells Vs Induced Q74 PC12 Cells Both Treated With Vehicle GSE119557
Homo sapiens, Enrichr library HDSigDB Human 2021

Study: GSE119557
Set type: gene signatures collected for Huntington's disease research
Resource: https://www.hdinhd.org/

Genes (1315):
AAMP, AASDHPPT, ABAT, ABCA2, ABCA3, ABCF3, ABHD14A, ABHD4, ABI1, ABLIM1, ACADSB, ACADVL, ACAP3, ACBD5, ACCSL, ACOT9, ACOX3, ACP6, ADAM12, ADAP1, ADH5, ADIPOR1, ADK, ADPGK, ADPRM,
ADRM1, AFG2B, AFG3L2, AGA, AGGF1, AHI1, AIFM2, AIG1, AJUBA, AKAP12, AKR1A1, ALAD, ALDH18A1, ALDH9A1, ALG6, ALKBH6, ALS2, AMACR, AMMECR1L, AMOTL2, ANGEL1, ANGEL2, ANK3, ANKRD13C, ANKRD13D,
ANKRD46, ANO3, AP1AR, AP2M1, AP4B1, AP5S1, APBA3, APMAP, APPL2, APRT, ARHGAP17, ARHGAP33, ARHGAP44, ARHGAP8, ARMC9, ARMCX1, ARMCX5, ARMCX5-GPRASP2, ARMCX6, ARPC5L, ARRB1, ARRB2, ARRDC1, ARSB, ARSG,
ASAH1, ASF1A, ASPH, ASTE1, ATAD3A, ATAD3B, ATAD3C, ATAT1, ATF6, ATF6B, ATG12, ATG16L2, ATG4D, ATG9A, ATL1, ATL3, ATMIN, ATP1B3, ATP5MJ, ATP6AP1, ATP6V0D1, ATP6V0E1, ATP6V1A, ATP6V1G1, ATPAF2,
ATRAID, ATRIP, ATXN7, ATXN7L1, AUH, AVPI1, B3GAT3, B4GALNT1, B4GAT1, BACH1, BAG2, BAG6, BAK1, BAX, BBS9, BCAS3, BCL10, BDH2, BET1L, BFAR, BID, BIN3, BLVRA, BLVRB, BMI1,
BNIP2, BRD1, BRD2, BRF2, BRSK1, BSDC1, BSPRY, BTBD10, BTBD6, BTD, BTG3, BZW1, C1QTNF1, C1QTNF2, C1R, C2CD2L, CAB39L, CABLES1, CABLES2, CALCOCO1, CALR, CAPN10, CAPRIN2, CASKIN1, CASP6,
CBR1, CBX7, CC2D1B, CCAR1, CCDC126, CCDC142, CCDC148, CCDC25, CCDC28A, CCDC77, CCDC88B, CCL27, CCNDBP1, CCSER2, CD274, CD276, CD320, CD59, CD80, CD81, CD99L2, CDAN1, CDC23, CDC42BPG, CDC42SE1,
CDH3, CDIP1, CDK20, CDK2AP2, CDK5, CDKL5, CEP63, CEP76, CEP78, CERS1, CERS2, CFC1, CFC1B, CFL2, CGREF1, CGRRF1, CHCHD10, CHCHD6, CHCHD7, CHPF, CHPF2, CHPT1, CHST12, CHTF18, CHURC1-FNTB,
CIAO1, CLASP2, CLDN12, CLDND1, CLN3, CLPTM1L, CLU, CMAS, CMTM2, CMTR1, CNDP1, CNKSR1, CNPPD1, CNRIP1, CNST, CNTNAP2, COASY, COG6, COG7, COG8, COLGALT1, COMMD3, COMMD3-BMI1, COMMD4, COPS4,
COPZ1, COQ10A, COQ2, COQ5, COQ9, CORO1B, COX17, COX19, COX5A, COX7A2, COX7A2L, COX7A2P2, COX8A, COXFA4, CPEB3, CPNE3, CPOX, CR1, CR1L, CRBN, CREB3, CREB3L1, CREG1, CRELD1, CRLF3,
CROT, CSAD, CSGALNACT2, CSMD3, CST3, CST6, CSTB, CTDNEP1, CTH, CTIF, CTSB, CTSD, CTSL, CTSV, CUTA, CX3CL1, CXCL16, CYB5R3, CYP4F11, CYP4F12, CYP4F2, CYP4F3, DAG1, DAGLB, DAND5,
DBNL, DCBLD2, DCTN3, DDR2, DDX24, DDX47, DECR2, DEDD, DEDD2, DEF8, DEFB113, DEFB116, DEGS1, DENND2A, DEPDC7, DEPTOR, DERA, DES, DEXI, DGCR2, DHODH, DHRS1, DHX16, DISP1, DLGAP1,
DLX3, DMD, DMWD, DNAAF10, DNAAF2, DNAJA3, DNAJB12, DNAJB2, DNAJB4, DNAJC15, DNAJC6, DNM3, DNPH1, DNTTIP1, DPEP2, DPH1, DPM1, DPM2, DPP7, DTD1, DTD2, DTWD2, DTX3, DUSP14, DUSP9,
DYNC1LI2, DYRK1B, DZIP1, DZIP1L, E2F5, EAF1, EBP, ECD, ECE2, ECH1, ECHS1, ECSIT, EDA2R, EDC4, EDDM3A, EDDM3B, EFEMP2, EFNA1, EGFL8, EHD1, EHHADH, EIF2B1, EIF4EBP1, EIF4EBP2, ELK1,
ELP4, EMC10, EMC4, ENG, ENPP5, ENTPD4, ENTPD5, ENTPD6, EPDR1, EPM2A, ERN1, ESD, ESRP2, EVC, EXOC4, EXOSC1, EXT2, EZH1, F11R, F5, FAABTP, FAF1, FAHD2A, FAHD2B, FAM120C,
FAM131A, FAM13A, FAM13C, FAM168B, FAM219A, FAM53B, FAM53C, FAM89B, FARS2, FARSA, FASTK, FASTKD1, FBXL2, FBXL20, FBXL4, FBXO7, FBXO8, FBXO9, FCGR2A, FCHSD1, FDPS, FDX1, FECH, FEZ2, FGF21,
FGFR3, FKBP14, FKBP9, FKBPL, FLCN, FLYWCH1, FNTB, FOXK2, FOXN2, FRMD6, FTH1, FTL, FUT8, FXN, FXR2, GAA, GAB1, GABARAPL1, GABARAPL2, GABARAPL3, GADD45A, GALC, GALNT11, GALNT7, GALT,
GAPDH, GBA2, GCAT, GCLC, GCSH, GDE1, GDF1, GGA2, GHDC, GHITM, GLB1, GLCE, GLYR1, GM2A, GMDS, GMFB, GNG7, GNPDA2, GNS, GOLGA7, GOLM1, GOLPH3L, GOSR2, GPATCH1, GPATCH2,
GPBP1L1, GPD1L, GPI, GPR137B, GPR137C, GPR146, GPR180, GPR19, GPR63, GPR75, GPRASP2, GPX1, GPX4, GPX8, GRHL2, GRK6, GSK3A, GSS, GSTA1, GSTA2, GSTA3, GSTA5, GSTM1, GSTM5, GSTO1,
GSTO2, GSTP1, GTF2A1, GTF2H1, HABP4, HACE1, HADH, HADHA, HAGH, HAGHL, HAPLN2, HBP1, HCN1, HCN3, HDAC3, HDDC2, HDGF, HEATR6, HELQ, HERC3, HERPUD2, HEXB, HIBADH, HIBCH, HIGD2A,
HIGD2B, HINT2, HLA-DMA, HMBS, HMGCL, HPS6, HRH3, HSBP1, HSD17B11, HSPA1A, HSPA1B, HSPB8, HSPBAP1, HSPE1, HTATIP2, IAH1, IBTK, IDH3B, IFFO1, IFI30, IFI44, IFT20, IGFBP5, IGFBP6, IGHMBP2,
IGSF8, IKZF5, IL13RA1, IL15RA, IL6R, IMPACT, IMPDH2, INHA, INPP4A, INPP5E, INSIG2, IP6K1, IPPK, IRAK1, IRAK1BP1, IRAK2, ISG20, ISOC2, ITFG1, ITM2B, ITPA, IVL, JAKMIP2, JKAMP, JOSD1,
JTB, KANSL3, KARS1, KBTBD3, KCNAB2, KCND3, KCNIP3, KCTD13, KCTD20, KCTD7, KCTD9, KDM6A, KEAP1, KIF1C, KLC1, KLHL22, KLHL24, KLHL8, KNOP1, L3HYPDH, LAMP2, LAMTOR4, LAMTOR5, LANCL1, LAP3,
LARP1B, LATS2, LCMT1, LDHB, LEMD2, LENG9, LGMN, LGR4, LGR6, LIG3, LIPA, LMLN, LPIN3, LRFN3, LRFN4, LRP3, LRRC24, LRRC41, LRRC9, LRRN2, LSM7, LSS, LUC7L, LYSMD1, M1AP,
MAF1, MAMSTR, MAN1B1, MANEA, MAP1LC3B, MAP1LC3B2, MAP2K7, MAP3K10, MAP3K13, MAP4K2, MAPK1, MAPK10, MAPK8, MAPK9, MAPRE3, MARS2, MAT2B, MAU2, MBD5, MBLAC2, MBOAT1, MBTPS1, MCCC1, MCCC2, MCMDC2,
MCU, MDM2, MECOM, MED15, MED16, MED22, MED25, MED27, MED29, MEN1, METAP1D, METTL18, METTL21A, METTL23, METTL6, MFSD8, MGRN1, MGST3, MICU1, MID1, MINPP1, MKRN2, MLEC, MLLT11, MLX,
MLYCD, MMP11, MOCOS, MOCS1, MOK, MON1A, MON1B, MPP7, MPV17L, MRO, MROH1, MRPL1, MRPL11, MRPL15, MRPL17, MRPL21, MRPL41, MRPL49, MRPL53, MRPS16, MRPS18B, MRPS27, MS4A6A, MS4A6E, MSRA,
MSRB1, MSRB3, MTAP, MTFR1L, MTMR12, MTMR14, MTMR9, MTX2, MVD, MVK, MX1, MX2, MXD4, MYO6, MYPOP, NAA35, NAA60, NAGA, NARF, NARS2, NATD1, NCAM2, NCEH1, NCSTN, NDEL1,
NDRG3, NDST2, NDUFA6, NDUFB10, NDUFB9, NDUFC1, NDUFS2, NDUFS3, NDUFS4, NECAP1, NEK4, NEK6, NEK7, NFE2L2, NFS1, NFYA, NGDN, NHLRC1, NICN1, NINL, NIPAL3, NIT1, NIT2, NKIRAS1, NLE1,
NMRK1, NOB1, NOL3, NPC2, NPLOC4, NRG3, NRIP3, NRN1L, NSMAF, NTN3, NTSR2, NUB1, NUBP2, NUDT12, NUDT16L1, NUDT18, NUDT9, NUMBL, NXPE3, NXT2, OARD1, OAS2, OASL, OAZ2, OLFML2B,
OLFML3, OMA1, OPTN, OR5B21, ORAI3, ORMDL1, ORMDL2, ORMDL3, OSBPL2, OSBPL5, OSBPL9, OSGEP, OSGEPL1, OSGIN1, OTUD5, OVCA2, OXR1, P2RY2, PALMD, PANK2, PANX2, PAPOLA, PAQR7, PARL, PARN,
PARP16, PCMT1, PCMTD1, PCOLCE2, PCYT1B, PCYT2, PDF, PDGFC, PDHB, PDHX, PDK2, PDSS2, PDXDC1, PDXDC2P, PDXP, PECR, PEG3, PEX10, PEX11B, PEX12, PEX19, PEX26, PEX5L, PFDN2, PFN2,
PGRMC1, PHC3, PHF1, PHGDH, PHKA1, PHKA2, PHLDA2, PI4K2A, PIGS, PIGT, PIM3, PINK1, PINLYP, PIP5K1A, PIP5K1B, PIR, PITRM1, PKP4, PLA2G12A, PLA2G6, PLAG1, PLBD2, PLD3, PLEKHA3, PLEKHA5,
PLEKHH1, PLGRKT, PLS1, PLSCR3, PNPLA8, POGLUT1, POLR2C, POLR2E, POLR2I, POLR3G, POLR3GL, POLR3K, POMGNT2, POU4F1, PPAN, PPAN-P2RY11, PPCDC, PPCS, PPM1H, PPM1J, PPP1R12B, PPP1R12C, PPP1R15A, PPP2R1A, PPP2R2B,
PPP3CC, PPT1, PRDM2, PRDX2, PRDX3, PRDX5, PRDX6, PRKAA2, PRKCZ, PRMT3, PRNP, PROS1, PRPSAP1, PRPSAP2, PRR3, PSAP, PSENEN, PSKH1, PSMA1, PSMA2, PSMA7, PSMB1, PSMB2, PSMB4, PSMB5,
PSMB9, PSMC4, PSMD1, PSMD11, PSMD2, PSMD3, PSMD5, PSMD7, PSMD8, PSME2, PSMF1, PSTK, PTDSS2, PTPN21, PTPRA, PTTG1IP, PUS7L, PXMP4, PYGL, RAB11FIP2, RAB1A, RAB1B, RAB1C, RAB31, RAB35,
RAB3D, RAB3IL1, RAB3IP, RAB40C, RAD21L1, RAD52, RADIL, RAF1, RASSF3, RB1CC1, RBAK, RBL2, RBM17, RBM18, RBMS2, RBPMS2, RCHY1, RCN2, RDH13, RELL2, REST, REXO2, RFESD, RFT1, RFXANK,
RGS2, RHOD, RIMKLA, RIPK2, RIT1, RNF103, RNF13, RNF135, RNF146, RNF149, RNF157, RNF169, RNF180, RNF4, RNF5, RNFT2, RNPC3, RPAIN, RPAP2, RPE, RPEL1, RPGR, RPL13A, RPL27, RPL8,
RPP25, RPS3, RPS6KA5, RPS6KB1, RPUSD3, RRAGB, RRM2B, RRP7A, RRP7BP, RSBN1L, SACK1H, SAMD10, SAMD4B, SAT2, SBDS, SCAMP3, SCARB1, SCPEP1, SCRIB, SCRN3, SCRT1, SDHA, SEC22A, SEC24B, SEC61A2,
SEMA6B, SERF2, SERP1, SERPINB6, SETD6, SETDB1, SF3B5, SFMBT1, SFXN4, SFXN5, SGCB, SGPP1, SH2B1, SH3BGR, SH3BP1, SH3BP5, SH3D19, SH3YL1, SHMT1, SHPK, SIGMAR1, SIKE1, SIL1, SIN3B, SIPA1L1,
SIRT4, SKIDA1, SLAIN2, SLC18B1, SLC20A2, SLC22A5, SLC25A15, SLC25A17, SLC25A26, SLC25A37, SLC25A42, SLC25A44, SLC25A5, SLC26A11, SLC26A2, SLC27A3, SLC30A3, SLC30A5, SLC33A2, SLC35A2, SLC35D1, SLC37A2, SLC37A3, SLC38A4, SLC39A10,
SLC39A13, SLC45A4, SLC46A3, SLC48A1, SLC67A2, SLC6A5, SLC7A6, SLMAP, SMAD3, SMAP2, SMG5, SMIM14, SMPD1, SMYD2, SMYD3, SNAI2, SNAP23, SNAPC2, SNPH, SNRNP48, SNRNP70, SNRPB, SNTB2, SNX13, SNX15,
SNX17, SNX29, SNX29P2, SNX33, SOAT1, SOCS7, SOD2, SORD, SPAG1, SPARC, SPNS1, SPP1, SPPL2B, SPRYD7, SPSB3, SQSTM1, SRD5A3, SREK1IP1, SRFBP1, SRI, SRM, SRP14, SRSF9, SSBP1, SSR1,
STARD13, STARD3, STARD3NL, STAT1, STIM2, STK11IP, STK38L, STOML1, STRADB, STX12, STX17, STX3, STXBP3, SUCLG2, SUMF2, SUPT4H1, SURF2, SV2B, SVOP, SYCE1L, SYN2, SYNRG, TAB1, TAF12, TAF8,
TAF9B, TANGO2, TAP1, TAPBP, TAPBPL, TAX1BP3, TBC1D17, TBC1D25, TBC1D2B, TBC1D9, TBCCD1, TBCEL, TBK1, TBKBP1, TBX2, TCEA2, TCEAL3, TCEAL5, TCP11L2, TCTN3, TDG, TDRP, TECPR1, TESK1, TEX264,
TFRC, TGFBRAP1, TGIF2, THAP4, THAP7, THEM6, TIMM17A, TIMM22, TMBIM4, TMCC2, TMED3, TMED4, TMEM101, TMEM102, TMEM106A, TMEM106B, TMEM108, TMEM109, TMEM126A, TMEM126B, TMEM127, TMEM130, TMEM132A, TMEM14B, TMEM14C,
TMEM14DP, TMEM14EP, TMEM151A, TMEM168, TMEM179B, TMEM184A, TMEM208, TMEM230, TMEM231, TMEM41A, TMEM50A, TMEM53, TMEM54, TMEM62, TMEM63C, TMEM88, TMOD4, TMX4, TNFAIP3, TNK2, TOLLIP, TOM1L1, TOP1MT, TOR2A, TPD52L1,
TPD52L2, TPK1, TPP1, TPPP, TPRN, TRAF4, TRAF7, TRAPPC2L, TRIAP1, TRIM16, TRIM16L, TRIM28, TRIM37, TRIM65, TRIM7, TRIM9, TRMT61A, TSC22D2, TSLIG3B, TSLIG3C, TSPAN17, TSPAN31, TSPAN4, TSR2, TTC13,
TTC21B, TTC38, TTLL3, TUBA4A, TULP3, TUSC2, TXNDC15, TXNDC16, TXNRD1, TYSND1, TYW3, UAP1L1, UBA5, UBA7, UBALD1, UBB, UBC, UBE2L3, UBE2L5, UBE2Q1, UBLCP1, UBXN2A, UBXN4, ULK2, ULK3,
UNKL, UQCC1, UQCRC1, UROS, USF1, USP20, USP30, USP38, USP40, USP45, UTP3, VAC14, VAMP5, VAMP7, VANGL1, VCP, VDAC2, VEZT, VKORC1, VMP1, VNN1, VOPP1, VPS11, VPS26A, VPS36,
VPS39, VPS72, VTI1B, WASF3, WBP1, WDR24, WDR41, WDR48, WDR75, WDR81, WDSUB1, WHAMM, WIPI2, WTIP, XBP1, XKR6, XPA, XPO6, XPOT, YAP1, YIPF1, YRDC, ZC3H12B, ZCCHC12, ZCCHC18,
ZCCHC2, ZCCHC9, ZDHHC13, ZDHHC20, ZDHHC22, ZFAND2A, ZFAND2B, ZFAND5, ZFP57, ZFP64, ZFYVE1, ZFYVE19, ZNF12, ZNF213, ZNF23, ZNF235, ZNF251, ZNF341, ZNF365, ZNF394, ZNF418, ZNF419, ZNF483, ZNF566, ZNF598,
ZNF607, ZNF639, ZNF672, ZNF707, ZNF740, ZNF770, ZNF773, ZNF786, ZNF790, ZSCAN20, ZSWIM4, ZSWIM7, ZSWIM8, ZWINT, ZYX
